LJP007 HEPG2 24H-SB-525334-10
Homo sapiens, Enrichr library LINCS L1000 Chem Pert

Set type: genes differentially expressed after treatment with a drug or compound
Resource: https://clue.io/

Up-regulated or higher (53):
ABAT, ABCC5, ACKR1, ADGRG6, AKR1B10, AKR1C1, AKR1C2, AKR1C3, ALDH1A1, ALDH3A1, APOD, CA12, CEACAM6, CRISP3, DNM1, DUSP1, DUSP6, EML3, F2RL1, GALNT12, GALNT7, GPX2, GPX3, HOMER1, IL6ST,
KCNJ15, KIFBP, KRT19, LAMP5, LCN2, MGLL, MLPH, MMP7, MTCL1, MTHFD2, MUC5AC, MUC5B, MX1, NEBL, NQO1, NUP98, PTGDS, RGS2, SF1, SLC7A1, SLC7A11, SRPX, ST3GAL5, STK39, TACSTD2,
TBC1D4, TXNRD1, UPK1B

Down-regulated or lower (37):
ADD3, AGAP1, AK4, ANXA2, BEX1, CCNB2, CCND2, CDC45, CHST1, CNN3, CXADR, DHCR24, DLK1, EFNA1, FDFT1, FLNA, GATA3, H2BC5, HLA-DQA1, IGFBP5, KIF20A, KRAS, MRPS16, MSMO1, MXRA7,
NPY1R, PEG3, PODXL, PRKAR2B, PSENEN, PSRC1, SCD, SST, SULF1, TK1, TMEM158, VEGFA
